Organism: Homo sapiens
Source: Harmonizome dataset CMAP Signatures of Differentially Expressed Genes for Small Molecules
Set type: small molecule perturbation
Association: gene-small molecule associations by differential expression of gene following small molecule perturbation
Measurement: gene expression by microarray

Increased expression (96):
ABCC3, ADAM22, ADGRA2, AKAP8L, APOE, ARVCF, ATP11A, ATXN8OS, AUTS2, BHLHE40, BRF1, BTBD8, C2orf72, CARD9, CAV2, CCDC22, CCDC57, CCDC85B, CD36, CES3, CHM, COQ8B, CXCL6, CXCR6, CYP24A1,
DAPK1, DBT, DNAH17, DNASE1L2, DPP4, EDA, ELL2, EXOSC2, FOXG1, FOXI1, FOXN3, FSTL3, FYB1, GLDC, GLS, GSPT2, HAO2, HOXB3, HSD3B1, ICOSLG, IFI44, IGL, IPO8, KCNB1, KCNH1,
KCNS1, KRTAP2-4, LDLRAD4, LSP1, LY6G6C, MAGEA5P, MAK, MC2R, MPZ, MVB12B, MYB, NCAN, NOVA2, OR2B6, PER1, PHEX, PHF14, PHF7, PLA2G6, PRDX2, PXDC1, RASSF2, RPS3A, SCAND2P, SDS,
SERPINA1, SERPINB13, SLC16A5, SLC1A4, SORBS3, ST6GAL1, STS, SYT2, TADA2A, TFF2, TLK1, TMEM144, TMPRSS6, TNXB, WIPF1, ZC3H13, ZFP37, ZFX, ZNF419, ZNF783, ZNF862

Decreased expression (100):
- ABHD14A (abhydrolase domain containing 14A)
- ADGRG2 (adhesion G protein-coupled receptor G2)
- ALKBH4 (alkB homolog 4, lysine demethylase)
- ANKFY1 (ankyrin repeat and FYVE domain containing 1)
- ANKRA2 (ankyrin repeat family A member 2)
- ANKRD36 (ankyrin repeat domain 36)
- ARHGEF16 (Rho guanine nucleotide exchange factor 16)
- ATP8B2 (ATPase phospholipid transporting 8B2)
- BAGE (B melanoma antigen)
- C1QTNF3 (C1q and TNF related 3)
- CASZ1 (castor zinc finger 1)
- CHST8 (carbohydrate sulfotransferase 8)
- CLSPN (claspin)
- CNGB3 (cyclic nucleotide gated channel subunit beta 3)
- CORO1A (coronin 1A)
- CPAP (centrosome assembly and centriole elongation protein)
- DAGLA (diacylglycerol lipase alpha)
- ELOVL4 (ELOVL fatty acid elongase 4)
- EPHA2 (EPH receptor A2)
- FANCE (FA complementation group E)
- FGGY (FGGY carbohydrate kinase domain containing)
- FKBP5 (FKBP prolyl isomerase 5)
- FSD1 (fibronectin type III and SPRY domain containing 1)
- GCNT1 (glucosaminyl (N-acetyl) transferase 1)
- GMEB1 (glucocorticoid modulatory element binding protein 1)
- GNAT2 (G protein subunit alpha transducin 2)
- GTPBP2 (GTP binding protein 2)
- H2AC14 (H2A clustered histone 14)
- HNRNPA3P1 (heterogeneous nuclear ribonucleoprotein A3 pseudogene 1)
- HOXC8 (homeobox C8)
- HS1BP3 (HCLS1 binding protein 3)
- HYAL2 (hyaluronidase 2)
- INF2 (inverted formin 2)
- INPP1 (inositol polyphosphate-1-phosphatase)
- KDM7A (lysine demethylase 7A)
- KYAT1 (kynurenine aminotransferase 1)
- LARP6 (La ribonucleoprotein 6, translational regulator)
- LINC00115 (long independently transcribed non-coding RNA 115)
- LOC100287590
- LRIG1 (leucine rich repeats and immunoglobulin like domains 1)
- LRP5 (LDL receptor related protein 5)
- LRRC20 (leucine rich repeat containing 20)
- LSM14B (LSM family member 14B)
- MAP3K20 (mitogen-activated protein kinase kinase kinase 20)
- MATK (megakaryocyte-associated tyrosine kinase)
- MBTPS2 (membrane bound transcription factor peptidase, site 2)
- MCC (MCC regulator of Wnt signaling pathway)
- MCOLN3 (mucolipin TRP cation channel 3)
- METTL16 (methyltransferase 16, RNA N6-adenosine)
- MFSD11 (major facilitator superfamily domain containing 11)
- MINDY3 (MINDY lysine 48 deubiquitinase 3)
- MRPS18C (mitochondrial ribosomal protein S18C)
- NHEJ1 (non-homologous end joining factor 1)
- OSMR (oncostatin M receptor)
- OTUB2 (OTU deubiquitinase, ubiquitin aldehyde binding 2)
- PARP16 (poly(ADP-ribose) polymerase family member 16)
- PGPEP1 (pyroglutamyl-peptidase I)
- PLCB3 (phospholipase C beta 3)
- PLD2 (phospholipase D2)
- PLD3 (phospholipase D family member 3)
- PLXNA3 (plexin A3)
- PNPLA6 (patatin like domain 6, lysophospholipase)
- POM121 (POM121 transmembrane nucleoporin)
- PRKX (protein kinase cAMP-dependent X-linked catalytic subunit)
- PTK6 (protein tyrosine kinase 6)
- PTPRG (protein tyrosine phosphatase receptor type G)
- RAB11FIP5 (RAB11 family interacting protein 5)
- RAB4B (RAB4B, member RAS oncogene family)
- RANGRF (RAN guanine nucleotide release factor)
- RPAP1 (RNA polymerase II associated protein 1)
- RPS6KB2 (ribosomal protein S6 kinase B2)
- SAYSD1 (SAYSVFN motif domain containing 1)
- SCPEP1 (serine carboxypeptidase 1)
- SKA1 (spindle and kinetochore associated complex subunit 1)
- SLC20A2 (solute carrier family 20 member 2)
- SLC37A1 (solute carrier family 37 member 1)
- SLC38A12 (solute carrier family 38 member 12)
- SLC41A3 (solute carrier family 41 member 3)
- SLC9A1 (solute carrier family 9 member A1)
- SMYD5 (SMYD family member 5)
- SP1 (Sp1 transcription factor)
- STX1A (syntaxin 1A)
- TBX19 (T-box transcription factor 19)
- TCTN2 (tectonic family member 2)
- TENT5C (terminal nucleotidyltransferase 5C)
- TIMM50 (translocase of inner mitochondrial membrane 50)
- TMC7 (transmembrane channel like 7)
- TNFSF9 (TNF superfamily member 9)
- TOM1 (target of myb1 membrane trafficking protein)
- TRIM66 (tripartite motif containing 66)
- TRPV1 (transient receptor potential cation channel subfamily V member 1)
- TSSC4 (tumor suppressing subtransferable candidate 4)
- UBXN6 (UBX domain protein 6)
- VASH1 (vasohibin 1)
- VAX2 (ventral anterior homeobox 2)
- VPS37A (VPS37A subunit of ESCRT-I)
- VWA1 (von Willebrand factor A domain containing 1)
- ZCWPW1 (zinc finger CW-type and PWWP domain containing 1)
- ZNF428 (zinc finger protein 428)
- ZSCAN26 (zinc finger and SCAN domain containing 26)

Gene set: roxarsone-3511
